# LPAR1 knockdown 96h HA1E

Organism: Homo sapiens
Source: Enrichr library L1000 Kinase and GPCR Perturbations
Set type: genes differentially expressed after knockdown, knockout, mutation or overexpression of the named gene
Resource: https://clue.io/

Up-regulated or higher (300):
ADAMTS6, ADCYAP1R1, AFG2B, AIRE, AK4, ALX4, ANGEL2, ANKRD10, AOC4P, ARFRP1, ARHGAP26, ARHGAP35, ARL4C, ARSD, ASGR1, ASNSD1, ATRX, AVP, BCL2, BCORL1, BMP4, C19orf73, C1orf35, CALR, CAMK2B,
CAND1, CATSPERB, CATSPERG, CCNT2, CD1A, CDADC1, CDH22, CDIP1, CDK5RAP1, CDKN2A-AS1, CEBPA, CENPA, CLDN14, CNNM3, CNTN2, COG2, CRACDL, CRHR1, CRIP1, CRNKL1, CROCC, CROCCP3, CRYBA4, CRYGA, CSTA,
CTAGE11P, CXCL9, DAGLA, DAPK2, DELEC1, DGCR5, DHX16, DHX57, DIMT1, DKC1, DKFZP434C153, DLGAP2, DNAH17, DNASE2B, DOCK10, DTNB, DYRK3, EDA, EDC3, EIF2B5, EIF2S1, ENTREP2, EPYC, ERC2-IT1, ESRRB,
ETV5, ETV6, EVI5, FAM106A, FAM184A, FEM1B, FFAR3, FKBP8, FLJ20712, FLRT1, FNDC8, FOXE3, FOXL1, FRYL, FTCD, GABRQ, GART, GGT5, GIPR, GJA9, GMEB2, GNAT3, GNB1L, GPR135, GPR45,
GPX5, GTPBP1, GTPBP2, HIF3A, HOXB5, HSF2BP, HSP90AA1, HTR4, HTRA1, ICOSLG, IGFBP3, IL9R, INHA, INSL6, INTS9, IRS4, ISL1, JMJD4, KCNA5, KCNC3, KCNH4, KCNMA1, KDM8, KEAP1, KHDC1L,
KHDRBS2, KHK, KHNYN, KIAA0586, KLF10, KLHL21, KLHL35, L3MBTL1, LAS1L, LATS1, LENEP, LIM2, LIN28A, LINC00474, LINC00652, LIPF, LMTK2, LOC100093698, LOC100130331, LOC100499177, LOC284244, LOC441204, LOC57399, LPAR2, LRIT1,
LY6G6E, MAST2, MC5R, MCF2, MCF2L-AS1, MCFD2, MED20, MFAP1, MOG, MPL, MRNIP, MROH7, MTAP, MXD1, NAT8, NF1, NLE1, NPC1L1, NPHP4, NPR1, NR0B1, NR4A3, NT5M, NUCLEOLIN, NYX,
OBI1, OGDH, OPA1, OR3A1, OSBPL2, PACC1, PACSIN3, PATZ1, PAX4, PCDHGA9, PDCD1, PDE3A, PEA15, PHACTR1, PHAF1, PHF24, PIKFYVE, PLAGL2, POGLUT1, POLR3K, POMC, POU6F2, PPAN, PPFIA2, PPP4R3B,
PRAMEF12, PRIM2, PSG1, PSPN, QTRT1, R3HCC1L, R3HDM1, RAP1GAP, RAPGEF5, RBBP9, RBM26, RCVRN, RECQL4, RNF17, RPL5, RSAD2, SBF1, SDK2, SERINC1, SHBG, SIRT5, SLC22A13, SLC34A1, SLC37A1, SLC44A1,
SLC5A1, SLC7A4, SLC9A2, SMCHD1, SMPD3, SNAI2, SOCS1, SOCS7, SORBS2, SPAG11B, SPTBN4, SPTBN5, SSX5, STAU2, STEAP4, SYN3, TACR3, TAF4, TAF5, TAS2R3, TBC1D30, TBX6, THRA, THSD4, TLR3,
TMA16, TMEM144, TMPRSS6, TNNI3K, TOE1, TOM1L2, TOX3, TPMT, TRIM23, TRIM24, TRIM46, TRPC5, TSC22D4, TSSK1B, TTC21B, TTLL5, TUB, TXNRD3, UBTF, USP46, VIPAS39, VPS53, WNT11, WNT2B, XYLB,
YY2, ZC3H3, ZFP2, ZFP69B, ZFTA, ZFY, ZIC4, ZNF154, ZNF200, ZNF205, ZNF221, ZNF287, ZNF334, ZNF335, ZNF343, ZNF442, ZNF45, ZNF550, ZNF571, ZNF688, ZNF8, ZNF839, ZSCAN2, ZSCAN32, ZXDC

Down-regulated or lower (300):
USP9X, RPS2, KCNQ1DN, ATP8B3, ZIC3, KCNA4, TRMO, RNFT2, NUBPL, CDHR1, HNF1A, ASMT, TMEM127, PAX3, IFNAR2, P2RX3, HAB1, COG4, PLK4, ASIC4, FGF22, ZNF212, KIAA0513, PRPS1, P2RY10,
NOP14-AS1, MYH15, INTS3, LMCD1, NMRK2, LUM, SLC13A4, UBE2C, CA10, SEC24C, LRCH1, LOC100507630, IREB2, SLC75A1, RPS6, NFE2L1, EEF1AKMT2, STAMBPL1, SLC22A17, SUN1, APBA3, TOMM22, TMEM80, SCIN, SFSWAP,
KLHL29, NEK1, LINC01565, PTP4A1, CSN1S1, MAPK13, BLTP2, SCN11A, CYP4A22, NRF1, SUZ12, SLC19A2, GLP1R, PPP2R3A, ANXA7, WRNIP1, KIAA0232, EHBP1L1, SNCG, STAG1, TSPAN2, ANK1, TSSC4, GADD45GIP1, DOLPP1,
PHLDB1, NOS2, RAPSN, FAM66D, DZIP3, SORCS3, GNG3, OR1F2P, IL1RAPL1, LOC79999, IGLV6-57, DNAJB12, PDCD2, CENPI, CCDC28B, TBXAS1, TBX4, ERP44, ITIH5, ADAM20, DGKI, CDC25C, ITGB5, HOMER1, CHRNB3,
CLSTN3, KRT32, UBAP2L, MUC1, ANKRD11, EXOSC2, ZNF675, KCNMB2, FAM89B, VPS33A, TBC1D22B, MSH4, NAP1L4, TNKS, MSL3, IKZF3, ASIC2, PFDN1, HTR1D, CYP2W1, HAUS5, SP2, CIZ1, DUSP13B, LYPLA2P1,
AGFG1, TSPAN4, PCSK7, PPA2, KCTD7, PHTF1, ATP2C1, SPAG7, HLA-A, BMP2K, SPTLC2, NUDT13, ANKRD2, VCP, SNAPC2, MARCHF1, RGS6, AP1S2, PKNOX2, SLC4A1, BCAS4, ZBTB17, HTATIP2, OTOF, ETAA1,
ATP5PF, GNAI2, CDC20, NHLH1, RAB2A, KIAA1549L, HERC1, C2CD5, BMP8B, CDKL2, USP19, NCLN, PCDHB13, HOXB3, CBX5, HSD17B8, TBCB, MCM3, NUDCD3, FCN2, FHIT, MVP, CD40LG, DPH5, CTSD,
PAOX, PARVB, CLN8, SEMA4G, YIPF5, SEMA3A, PIK3R3, FOLR2, HTR6, SLC43A1, KLHL25, MAGEL2, MMS19, ABO, KRT2, FEM1C, AKR1C4, CDK3, GCAT, KIR3DL3, CDKN2B, TMED7, ERCC6L, TSC2, IST1,
RABGAP1, PER1, CASKIN2, KLF17P1, ENG, NOVA1, LGALS13, MEP1B, APOBEC3F, MCPH1, PIAS3, PFKFB3, FIS1, AHNAK, RIT2, NPPA, VEZF1, ARMC7, CARS1, ATG14, CLSTN1, RGS14, PHF8, CTPS2, POLR3E,
SETD3, HMG20B, VSIG10, SUV39H2, VAMP4, CFAP410, ATP9B, PATJ, SNX17, KIFC1, LMO7, AKAP7, PRKRA, MET, PRKY, SMAD6, SLC35C1, FZD7, CDK13, NKTR, ATP9A, IGF1R, PPIC, ATF6B, CLCN5,
SIL1, SYNGR1, SOX5, LAX1, COLQ, GABRG3, TBC1D9, AMZ2, CD58, LORICRIN, TAPBP, TRBC2, NOX5, ITSN2, SLC6A16, RMND5B, BMP6, CHST8, PHF20L1, PEX16, SENP7, ACOT13, GOLPH3L, ACP5, C6orf47,
CSK, POLDIP2, PGCKA1, DDX28, PDE9A, CPN1, NUP160, CSTF2T, JPT2, MRPS11, B3GAT1, ADORA1, ITGAE, SYNGR3, SFRP5, ZNF43, RRN3P1, COASY, RUFY3, SPOP, PSMD11, SUCLG2, DNPH1, PCBP3, CYLC1
